LANCL2
Homo sapiens, CM4AI KOLF21J CRISPRi Gene Perturbation Atlas, Harmonizome

Up-regulated genes (197):
TMEM233, FCER1G, TUBA4A, GRHL2, NPIPB7, SMG1, PRG4, PARG, NHLRC1, ERICH6B, ARHGAP36, SGCA, OTOF, CD1D, CYP21A2, NUDT19, CCNP, USP36, MAPK8IP2, BHLHA15, SAMD5, LOX, SLC4A9, CCDC163, FIBP,
SHBG, RPS6KL1, FAIM2, MS4A4E, MTTP, SLC22A8, CAPN14, SOST, CDK17, ZNF492, THSD1, MAP3K7CL, ENOX2, ELAVL4, LRRC15, PGBDF, SHOX, C1orf146, FETUB, RORC, IHO1, CYP2C8, HMX1, NLRP10, SLC23A3,
PARP3, SHISA3, LRRC66, IL18R1, ZMYND15, KCNJ11, TSLP, SYPL2, EPHB3, FBXO38, ALDH8A1, MANBAL, TENT2, ARHGEF6, TBXT, FGF8, OR2AG2, MYBPHL, TMEM190, ADAMTS15, DPYSL4, TRIB2, NOTCH2NLB, ADAMTSL2, PEG10,
DRD3, COX7A1, UBASH3B, SCO1, NPIPA2, VEGFD, B4GALNT1, CEACAM16, ULBP3, NCF1, TMEM102, PCDHB10, CRYGC, FOLR1, SLC17A7, BHLHE40, EFCC1, EGR2, FANCC, TMEM45B, RICTOR, LRGUK, GPRC5A, SDCCAG8, NPPA,
VSNL1, RHCG, KCNB1, SPDYE9, PTGFR, IL6, TRIM73, PLCL1, CTF1, C20orf203, DNAH1, ZNF804B, PPP1R3F, RGPD1, SLC15A4, EIF4E1B, SMAD5, AIPL1, EXOC3L2, GJC2, LPA, PEAK3, CIMAP1D, TRIM7, LCN2,
TRPC6, USP50, NUFIP2, RAG1, PGA5, ALG10B, ACP4, NPR1, RNF128, DIO1, SYT17, SPMAP2L, SOSTDC1, ASB10, IL1A, HGFAC, ATP9A, MGAM, NT5DC2, ANGPTL5, ADAM12, APOBEC4, TRPM1, THTPA, RIPPLY2,
PRKCA, SPRR2F, LOXHD1, TMEM121, C1orf232, TMEM132C, HHAT, TNFAIP3, CBFA2T2, PNOC, HHIPL2, ENTPD8, NELL1, RP1, ADRB1, CACNA2D4, GBX1, TRIM17, CASQ1, RSPO1, STOML1, DACT3, HS3ST6, ZNF721, GCNT4,
PARP9, PPP1R12C, BCO2, MGP, SLC22A4, RUMY1, MAFB, CD86, HEPHL1, PRDM7, DMRTC1B, UGT2B7, KCNE2, TPPP, C12orf42, TEKT5, EDN2, NDUFA9, GNAT2, FAM90A26, ADGRL4, IZUMO3
